Gene set: AB-25-NK66_1uM
Species: Homo sapiens
Database: Harmonizome dataset NIBR DRUG-seq U2OS MoA Box Gene Expression Profiles
Description: Dose=1uM, Adh-1, N-cadherin Inhibitor targeting CDH2 (Novartis, 9916058)
Link: https://pubchem.ncbi.nlm.nih.gov/compound/9916058
Set type: drug perturbation
Association: gene-drug perturbation associations by differential expression of gene following drug perturbation
Measurement: gene expression by RNA-seq

Increased expression (6):
TAGLN3 RPL28 RPS16 RPL38 RPL36 LGALS1
